Gene list: BRD-K74305673_-666_A375_6.0_h_10.0_um
Species: Homo sapiens
Database: Harmonizome dataset LINCS L1000 CMAP Signatures of Differentially Expressed Genes for Small Molecules
Set type: small molecule perturbation
Association: gene-small molecule associations by differential expression of gene following small molecule perturbation
Measurement: gene expression by L1000 assay

Increased expression (56):
- 1060P11.3
- AARS1 (alanyl-tRNA synthetase 1)
- ADRB2 (adrenoceptor beta 2)
- ARHGEF2 (Rho/Rac guanine nucleotide exchange factor 2)
- ATP2B1 (ATPase plasma membrane Ca2+ transporting 1)
- BTG1 (BTG anti-proliferation factor 1)
- BTG2 (BTG anti-proliferation factor 2)
- CARS1 (cysteinyl-tRNA synthetase 1)
- CD55 (CD55 molecule (Cromer blood group))
- CHIC2 (cysteine rich hydrophobic domain 2)
- COL11A1 (collagen type XI alpha 1 chain)
- DDIT4 (DNA damage inducible transcript 4)
- DEPP1 (DEPP autophagy regulator 1)
- DLK1 (delta like non-canonical Notch ligand 1)
- DOK5 (docking protein 5)
- EFNA1 (ephrin A1)
- EIF5 (eukaryotic translation initiation factor 5)
- ETS1 (ETS proto-oncogene 1, transcription factor)
- FBN2 (fibrillin 2)
- FHL2 (four and a half LIM domains 2)
- GADD45A (growth arrest and DNA damage inducible alpha)
- GADD45B (growth arrest and DNA damage inducible beta)
- GTPBP2 (GTP binding protein 2)
- H2AC6 (H2A clustered histone 6)
- HERPUD1 (homocysteine inducible ER protein with ubiquitin like domain 1)
- HILPDA (hypoxia inducible lipid droplet associated)
- HMOX1 (heme oxygenase 1)
- HSPA13 (heat shock protein family A (Hsp70) member 13)
- IFRD1 (interferon related developmental regulator 1)
- IGL (immunoglobulin lambda locus)
- KIAA0753 (KIAA0753)
- LAMB3 (laminin subunit beta 3)
- MAFF (MAF bZIP transcription factor F)
- MTHFD2 (methylenetetrahydrofolate dehydrogenase (NADP+ dependent) 2, methenyltetrahydrofolate cyclohydrolase)
- MYC (MYC proto-oncogene, bHLH transcription factor)
- NPIPB3 (nuclear pore complex interacting protein family member B3)
- PDGFA (platelet derived growth factor subunit A)
- PEG3 (paternally expressed 3)
- PHGDH (phosphoglycerate dehydrogenase)
- PMAIP1 (phorbol-12-myristate-13-acetate-induced protein 1)
- PYCR1 (pyrroline-5-carboxylate reductase 1)
- SCD5 (stearoyl-CoA desaturase 5)
- SCG5 (secretogranin V)
- SEC24D (SEC24 homolog D, COPII component)
- SLC1A4 (solute carrier family 1 member 4)
- SLC38A1 (solute carrier family 38 member 1)
- SNHG32 (small nucleolar RNA host gene 32)
- STC2 (stanniocalcin 2)
- SULF1 (sulfatase 1)
- TNNT1 (troponin T1, slow skeletal type)
- TRIB3 (tribbles pseudokinase 3)
- UPP1 (uridine phosphorylase 1)
- VEGFA (vascular endothelial growth factor A)
- XBP1 (X-box binding protein 1)
- XIST (X inactive specific transcript)
- ZNF395 (zinc finger protein 395)

Decreased expression (33):
- LMNB1 (lamin B1)
- QDPR (quinoid dihydropteridine reductase)
- MTDH (metadherin)
- SRSF6 (serine and arginine rich splicing factor 6)
- TUBB4B (tubulin beta 4B class IVb)
- KIF20A (kinesin family member 20A)
- CD59 (CD59 molecule (CD59 blood group))
- FABP5 (fatty acid binding protein 5)
- HTATIP2 (HIV-1 Tat interactive protein 2)
- DNAJA1 (DnaJ heat shock protein family (Hsp40) member A1)
- H2AX (H2A.X variant histone)
- MSH6 (mutS homolog 6)
- ATP1B3 (ATPase Na+/K+ transporting subunit beta 3)
- GNA11 (G protein subunit alpha 11)
- TUBA4A (tubulin alpha 4a)
- ACTA2 (actin alpha 2, smooth muscle)
- UBE2S (ubiquitin conjugating enzyme E2 S)
- AKR1C1 (aldo-keto reductase family 1 member C1)
- ALDH3A1 (aldehyde dehydrogenase 3 family member A1)
- CEMIP2 (cell migration inducing hyaluronidase 2)
- TGM2 (transglutaminase 2)
- HSPA8 (heat shock protein family A (Hsp70) member 8)
- G6PD (glucose-6-phosphate dehydrogenase)
- CALM1 (calmodulin 1)
- PROM1 (prominin 1)
- DDX3Y (DEAD-box helicase 3 Y-linked)
- FZD7 (frizzled class receptor 7)
- NFATC3 (nuclear factor of activated T cells 3)
- CDC20 (cell division cycle 20)
- ENDOD1 (endonuclease domain containing 1)
- DUSP4 (dual specificity phosphatase 4)
- ATP6V0E2 (ATPase H+ transporting V0 subunit e2)
- AQP3 (aquaporin 3 (Gill blood group))
